# CPC009 HCC515 6H-wortmannin-10.0

Organism: Homo sapiens
Source: Enrichr library LINCS L1000 Chem Pert
Set type: genes differentially expressed after treatment with a drug or compound
Resource: https://clue.io/

Up-regulated or higher (44):
GLRX, C2orf68, DHRS12, CPS1, EPB41L1, ESR1, SMC1A, COQ8A, S100A13, INPP4B, ADK, TRIM13, CPLANE1, C5, EIF1AX, CCNF, TRAPPC13, DRD1, AP3S2, KIF20A, LHCGR, ACVR1, STK10, NRG1, POLD4,
CREB1, NMT1, TMEM267, CLN8, CBLL1, ADCY2, ARID5B, LOXL1, C6orf62, FZD2, ETF1, NTRK2, CD7, CTTN, PTK2B, EHD2, SYNGR3, CTRB2, PSEN1

Down-regulated or lower (56):
ZNHIT3 TANC2 PRPF18 STK39 ATG9A NEU2 AIRE TCP10L3 APMAP CDC14B ZNHIT2 BAHCC1 ASMT ZNF783 ZNHIT6 EN1 ZNF787 RECK PTPRO ZNF79 SH3BP5 LOC440434 HEMK1 EPAS1 EIF5A
NRF1 AURKA IPO9 LHFPL6 BMP3 ARHGAP26 YME1L1 DNAJC6 AP1S1 IL16 ATP2B1 DNAI2 EIF2B3 ITGB3 PTGDR DPM3 PDE4DIP CEP104 ANKRA2 DKK3 OR1D2 HLA-DMA PRRC2C CLEC7A ARHGAP33
DOCK6 TP53BP1 IDUA YJU2 CDC14A FXYD7
